# CPD001 MCF7 6H-methiothepin maleate-10.0

Organism: Homo sapiens
Source: Enrichr library LINCS L1000 Chem Pert
Set type: genes differentially expressed after treatment with a drug or compound
Resource: https://clue.io/

Up-regulated or higher (28):
ALG12, AP1M2, ASXL2, BATF, CAPZA2, CBFA2T2, CCHCR1, CDC40, CPNE6, CUL4B, DLGAP4, DNAI2, DNASE1L1, DPYD, DSG2, FOXC2, GPD2, HERPUD1, IGHMBP2, NALF2, NAXD, NEU2, NOTCH1, NPAS2, NR0B2,
NRXN3, OLFML2B, TIMELESS

Down-regulated or lower (49):
- LGMN (legumain)
- CDV3 (CDV3 homolog)
- LOC339290
- ZNF821 (zinc finger protein 821)
- PLSCR2 (phospholipid scramblase 2)
- NQO2 (N-ribosyldihydronicotinamide:quinone dehydrogenase 2)
- KARS1 (lysyl-tRNA synthetase 1)
- INO80B (INO80 complex subunit B)
- ZNF83 (zinc finger protein 83)
- SLC30A10 (solute carrier family 30 member 10)
- CYP3A43 (cytochrome P450 family 3 subfamily A member 43)
- ATP2C1 (ATPase secretory pathway Ca2+ transporting 1)
- PLXNA1 (plexin A1)
- GATA3 (GATA binding protein 3)
- ATXN7L1 (ataxin 7 like 1)
- IFNA2 (interferon alpha 2)
- PTPRA (protein tyrosine phosphatase receptor type A)
- VIPAS39 (VPS33B interacting protein, apical-basolateral polarity regulator, spe-39 homolog)
- CIRSR (corepressor of RBPJ and splicing regulator)
- ETAA1 (ETAA1 activator of ATR kinase)
- ATP2A3 (ATPase sarcoplasmic/endoplasmic reticulum Ca2+ transporting 3)
- TG (thyroglobulin)
- OR10J1 (olfactory receptor family 10 subfamily J member 1)
- RFX1 (regulatory factor X1)
- CTRB2 (chymotrypsinogen B2)
- CREBBP (CREB binding lysine acetyltransferase)
- CRYGC (crystallin gamma C)
- NRTN (neurturin)
- PPP2R5D (protein phosphatase 2 regulatory subunit B'delta)
- BLK (BLK proto-oncogene, Src family tyrosine kinase)
- NRSN2 (neurensin 2)
- PTPRF (protein tyrosine phosphatase receptor type F)
- DOCK9 (dedicator of cytokinesis 9)
- CASP10 (caspase 10)
- FAM149B1 (family with sequence similarity 149 member B1)
- FAM234B (family with sequence similarity 234 member B)
- SRC (SRC proto-oncogene, non-receptor tyrosine kinase)
- CRB1 (crumbs cell polarity complex component 1)
- G6PC2 (glucose-6-phosphatase catalytic subunit 2)
- RAB5A (RAB5A, member RAS oncogene family)
- SGCB (sarcoglycan beta)
- ESYT1 (extended synaptotagmin 1)
- PAK4 (p21 (RAC1) activated kinase 4)
- CDK17 (cyclin dependent kinase 17)
- BLOC1S1 (biogenesis of lysosomal organelles complex 1 subunit 1)
- SH3BP5 (SH3 domain binding protein 5)
- CD7 (CD7 molecule)
- SOX11 (SRY-box transcription factor 11)
- MEST (mesoderm specific transcript)
